# LRRC8E

Organism: Homo sapiens
Source: CM4AI KOLF21J CRISPRi Gene Perturbation Atlas, Harmonizome

Up-regulated genes (222):
ABCA10, ADGRG7, AFF4, ALG3, ALOX15, ALPK2, ANKRD2, ANKRD55, APOBEC1, APOBEC3H, ARL4C, ARMS2, ASIC3, BAIAP3, BHLHA9, BLCAP, BOLA2, BTC, C2orf78, CACNA1I, CAMLG, CAP2, CATSPERZ, CCDC121, CCDC154,
CCDC70, CCL27, CCNB3, CCT7, CD300A, CD40, CD68, CDK5R2, CES3, CFAP157, CFP, CNGA4, COL28A1, CREB3, CRYGN, CSNK2A2IP, CST6, CTAGE9, CXCL14, CYP17A1, CYP4A22, CYS1, DAPL1, DBH, DLEU7,
DRD1, DRD4, DRD5, DUS2, EFCAB7, EMC10, EMCN, ENPP6, ENPP7, ERICH6, ERVFRD-1, EXT2, FAM53B, FBXO39, FGF1, FLRT1, FLRT3, FOXD1, FRMPD1, FSHR, GABRA4, GALNTL6, GATA1, GBP5, GCSAM,
GH1, GJD2, GLUD2, GLYATL3, GMFG, GOLGA6A, GOLGA8K, GPR150, GPR68, GPX5, GSTT4, GTF3A, HEXIM1, HK3, HKDC1, HLA-A, HLA-DMB, HMGCS2, IDI2, IL22RA1, INSRR, INSYN2B, IRF4, IRS1, IRX4,
ISLR, JMJD4, KCNE1, KCNH3, KIAA1328, KIF12, KIFAP3, KLHL6, KLRF1, LARP1, LONRF3, LRTM3, MAGED4B, MC5R, MDFIC2, MIA, MSC, MSX2, MT3, MUSTN1, MYADML2, MYL4, MYO16, MYOT, NAA11,
NCSTN, NFATC1, NFIX, NIP7, NPFF, NTN5, NTRK1, NUP155, ODF4, OR6A2, OSTN, P2RX2, PADI3, PAFAH1B2, PAGE4, PCDHA3, PCDHAC1, PDF, PDZD9, PGBDF, PIK3R6, PIP, PITX3, PLCZ1, POU2AF1,
PPP1R1C, PRAP1, PRG2, PRG4, PROB1, PRODH2, PRR14L, PRR15L, PRRT4, PSD2, PSG4, PSKH2, PTGER4, PTGFR, PTH2, PTPRC, RBM44, RGPD4, RGS4, RHCG, RIPK1, RNF39, ROM1, RPA4, RPL3L,
RTF1, RTP1, SBSN, SCIN, SCN4B, SERPINB3, SERPINB7, SLC25A34, SLC28A1, SMAP1, SMIM34, SMIM35, SPANXB1, SPATA20, SPHK1, SSTR5, SSX2IP, STAC2, STIM1, STPG2, STRA8, STYXL2, SULT2B1, TAAR1, TAF7L,
TBX20, TBXA2R, TCF3, TEX13B, TEX48, TIGD3, TMCO5A, TMEM100, TMEM179, TMEM215, TMEM40, TMPRSS6, TMPRSS7, TRIM50, TSKS, TUBB1, TXLNB, UBE2NL, UBE2U, VIT, ZACN, ZNF534
